Organism: Homo sapiens
Source: Enrichr library RNAseq Automatic GEO Signatures Human
Set type: genes differentially expressed between conditions of a GEO RNA-seq study

Up-regulated or higher (250):
ABCA12, AC007192.4, AC010468.1, AC084219.2, AC104534.3, ACKR3, ACSS1, ACSS3, ADAMTS19, ADAMTS9, ADCY5, AL135787.1, AL513412.1, ALG10, ALG10B, AMIGO2, AMPH, ANKRA2, ANKRD50, ANXA6, ARHGAP36, ARMCX2, ATF3, ATF7IP, ATP2B4,
ATRNL1, BDKRB2, BHLHE40, BMERB1, BST2, BTG1, BTG2, C3orf52, C6orf141, CAB39L, CAP2, CBX3P9, CCDC191, CCDC28A, CCDC85A, CCNT1, CD24, CD2AP, CD47, CDH18, CDK6, CDKN1A, CEMIP2, CHKB-CPT1B, CMAHP,
CMYA5, COL12A1, COL3A1, COL4A5, COL5A1, CORO7-PAM16, COX6C, CRABP2, CRISPLD1, CTSF, CUL9, CXXC4, DBN1, DDIT3, DDX43, DIP2C, DIRAS1, DOCK10, DSG2, DUSP16, DUSP8, ECI2, EDN1, EEF1A1P13, EFHD1,
ELF5, ELP2, ENPP5, EPHA7, ERBB4, F8A3, FAM107B, FAM167A, FBXO32, GBP2, GFRA1, GLRA3, GLS2, GNA12, GNS, HMCN1, HMGCLL1, HPGD, IER3, IER5, IGSF1, IMPACT, INPP4B, INSR, ITGB6,
ITPR1, ITPRID2, JAG1, JUN, JUND, KCNJ3, KCNJ8, KDM5A, KIF1A, KITLG, KLF12, KLF6, KLHDC3, L1CAM, LDHB, LGALS3BP, LIFR, LIN7A, LITAF, LLNLF-173C4.1, LRRN1, MALRD1, MAN1A1, MAOA, MAP1B,
MAP3K1, MAPK8IP2, MARCKS, MDM2, MED23, MGP, MIB1, MMUT, MPPE1, MYLIP, NAALADL2, NBEA, NCAM2, NECAB1, NEK9, NES, NEU1, NFIA, NFKBIZ, NME1-NME2, NPNT, NPY1R, NTN4, NXPH3, NXPH4,
OLFML3, OPTN, PALLD, PAN2, PAPSS2, PARM1, PDK4, PEG10, PER2, PER3, PHF2P2, PHLDB2, PKD1P5, PLS3, PLXDC2, PMAIP1, PMP22, POLH, PPEF2, PRSS23, PTBP2, PTGER3, PTGER4, PTGES, PTPRCAP,
RAB11FIP1, RAB30, RAPH1, RASA3, RASSF8, RGS22, RHOV, RNF150, RNF43, RP11-140L24.4, RP11-298A10.2, RP11-371A22.1, RP11-577H5.5, RP11-705C15.2, RPL41P2, RPRD1A, RPS10-NUDT3, S100A8, S100A9, SACK1B, SAMSN1, SCRN1, SECISBP2L, SEMA3E, SEMA6A,
SESN3, SGCE, SLC25A24P1, SLC2A4, SLC39A6, SLC4A10, SLC4A7, SLC6A14, SLC6A8, SLC7A2, SLC9A7, SNHG32, SNN, SP110, SUN1, SYNPO2, SYT1, SYT10, TBC1D9, TCF12, TENT5A, TFAP2A, TIMP2, TIMP3, TLCD4-RWDD3,
TMEM170B, TMPRSS2, TMSB4X, TNFRSF10C, TNIK, TOMM7, TSPAN7, TSPAN9, TTC14, TUBBP5, UGCG, UGT1A6, USP40, VLDLR, WDR72, WHR1, WLS, WNT5A, ZKSCAN4, ZNF24, ZNF550, ZNF597, ZNF610, ZNF616, ZNF750

Down-regulated or lower (250):
ABHD17C, ABLIM1, AC007325.2, AC008522.1, AC068533.7, ADGRG2, ADM, AGMAT, AGR2, ALDH3A1, ALDOC, ALOX12P2, ANKRD29, ANO1, ANO7, ARID5A, ATP8B3, B4GALNT1, BCAS1, BEST3, BIN1, BNIP3, C1orf116, C5orf63, CACHD1,
CACNA1A, CAPN9, CATSPERE, CCDC160, CCN4, CD226, CDH7, CEACAM5, CEMP1, CFAP96, CMKLR2, CMPK2, COBLL1, COX5B, CRACR2A, CRAT, CREG2, CSPG5, CSRNP3, CSRP2, CTB-134H23.3, CTLA4, CYP4F35P, DAPK2, DGKB,
DHRS9, DLC1, DMRTA1, DNM1P51, EGLN3, EHD3, EIF3EP2, EPB41L1, ERG, FAIM2, FAM13A, FAM177B, FAM216A, FAM25A, FAM47E-STBD1, FER1L6, FERMT1, FOXA3, FOXP1, FOXQ1, FXYD3, GALNT12, GFUS, GGNBP1, GOLM1,
GPAT2, GPC6, GPX2, GRIN1, H2AC11, H2AC12, H2BC12, H2BC3, HADHAP1, HECW1, HK2, HOXA10, HOXA13, HOXD10, HSH2D, IFITM10, INAVA, ISM1, ITIH2, ITPRIPL1, KANK1, KBTBD11-OT1, KBTBD8, KCNA2, KCNN3,
KCNN4, KDR, KIAA0319, KIRREL3, KLHL29, KRT4, KRT81, LCLAT1, LHFPL5, LOX, LOXL1, LPAR3, LPIN1, LRP4, LRRC63, LYRM4, MAB21L3, MAP4K4, MAP7D2, MATN3, MEIS2, MEMO1P1, MLKL, MMP16, MPPED2,
MRPS5, MSMB, MSRA, MT-CO2, MUCL1, NCAPH, NDRG1, NEB, NEDD8-MDP1, NMU, NOD2, NOL3, NPAS2, NPL, NREP, NRP2, NTRK2, P2RX4, P2RY1, PABPC1L2B, PAG1, PBX3, PCOLCE2, PDK1, PFKFB4,
PFN1, PHACTR1, PIR, PLA2G2A, PLXNA2, PODXL, POFUT4, POPDC1, PPFIA4, PPIF, PPP1R3G, PRKG2, PRMT5, PRODH, PRR15L, PRSS51, PSG4, PTPN18, PTPRN, PTPRVP, RAB3B, RASL11A, RIMBP3, RIMKLA, RNASE4,
RNF212, RNF223, ROM1, ROR1, RP11-111H13.1, RP11-15J10.8, RP11-196G11.1, RP11-244E17.1, RP11-295K3.1, RP11-368M16.7, RP11-468E2.2, RP11-651P23.4, RP11-722G7.1, RP4-701O16.5, RP5-850E9.3, RPL7L1P2, SBSPON, SCARA5, SCIN, SCML2, SERPINA1, SERPINA10, SERPINB5, SIRPA, SLAMF7,
SLC24A2, SLC26A5, SLC29A3, SLC39A4, SLC45A3, SLC47A1, SLC5A5, SLC9A2, SLIT3, SLX1B, SNRPC, SOX21, SPDEF, SPINK7, SRD5A1, SRD5A3, STARD10, STARD7, STXBP5L, SULT1A4, TACR1, TCN1, TEKT5, TEX15, TGIF2-RAB5IF,
TLCD3A, TMEM94, TMPRSS11E, TNC, TOX3, TP53I3, TPSB2, TRIM31, TRIM71, TTN, TUBB4B, UBASH3B, UCHL1, UNC13D, USP18, VSIG2, XDH, XXBAC-BPG246D15.9, ZBED3, ZDHHC15, ZFAND4, ZFP36L2, ZG16, ZIC5, ZNF511

Gene set: Prmt5-Dependent Esa Cd24Lowcd44 Mcf7 GSE107762 1
Study: GSE107762
